Belumosudil (mesylate)_SW1417
Homo sapiens, Harmonizome dataset Tahoe Therapeutics Tahoe 100M Perturbation Atlas

Belumosudil (mesylate) perturbation in SW1417 cell line (Tahoe Therapeutics)

Set type: drug perturbation
Association: gene-drug perturbation associations by differential expression of gene following drug perturbation
Measurement: gene expression by RNA-seq

Increased expression (100):
PABPC1, HSP90AA1, FTL, PTMA, NFAT5, HSP90AB1, LOC102724023, APLP2, ABTB2, ARIH1, UBC, WWC1, RAB7A, FTH1, PPDPF, SLC12A2, ZSWIM6, MYO1E, IFRD1, SMURF2, CEMIP2, PCBP2, GAPDH, BZW2, FOSB,
MGAT5, PKM, SPAG9, PPP1R15A, ANKHD1, UBE2H, TSC22D2, HSPH1, SETD5, GOLGA4, PCSK5, ASH1L, P4HA1, MED13, KTN1, FXR1, MKLN1, INTS6, RCOR1, MAN1A1, KMT2E, SRRM2, PRRC2C, RAB1A, POLR2A,
CYB5B, GNAS, OXR1, PSMA7, CDK13, CEMIP, RBM25, ARID4B, BRD2, LIMA1, SLC2A3, SET, ESYT2, DYRK1A, LMNA, TBC1D8, CTDSPL, KDM2A, SMAD3, NUCKS1, COBL, KMT2C, UBAP2, SON, LIMS1,
HNRNPA1, SMAD2, SYNE2, ROCK2, OXSR1, TOP2A, SF3B2, POTEF, NIPBL, YY1, NSUN6, MSI2, PNN, CBX3, CLIP2, ANKRD17, KMT2A, RND3, CST3, EEPD1, GPHN, MCU, GSTP1, AKAP9, TPM3

Decreased expression (100):
HSPA5, DCBLD2, GPRC5A, TMSB10, KRT8, TPT1, RPS12, RPL37A, ACTN4, CTNNB1, PLAUR, YWHAZ, CCND1, STAT1, PRELID2, STT3B, RPS21, SCD, HSP90B1, BCL2L1, KDM7A, SNTB1, B4GALT5, SLC20A1, HNRNPA2B1,
IER3, ARFGEF2, PARP14, ITGB1, PTPRN2, DDX3X, HNRNPH1, TXNRD1, PLEC, RPS29, CANX, GARS1, OGA, IMMP2L, RPLP2, AHNAK, CTNND1, MAP4, DDX5, RPL26, IPO7, DST, FAT1, WARS1, PDIA5,
ITGB4, EZR, IRF2BP2, BZW1, ADAR, MAL2, AFDN, EEF1B2, VMP1, RPL23, CALU, RPS27A, TRPC4AP, AGAP1, OSBPL3, ZNFX1, ARHGAP5, PLSCR1, ZNF217, RPS13, EIF1, RPL30, COPB2, TMEM41B, SPTBN1,
CDCP1, HDLBP, RPLP1, LAMB3, NDFIP1, KDM3A, CMSS1, NCOA7, NAV2, RPL35A, PRPF6, RPS19, RPL11, CD46, ZMYND8, RNF213, ZNF106, SERINC1, PCLO, HNRNPK, RAD21, TAS2R14, MYL12A, SNRK, CCPG1
